Set: Quantifying Rna-Protein Characterizes Recurrent GSE162366 10
Species: Homo sapiens
Database: Enrichr library RNAseq Automatic GEO Signatures Human
Study: GSE162366
Set type: genes differentially expressed between conditions of a GEO RNA-seq study

Up-regulated or higher (250):
AGAP1, FAT1, ARHGAP10, MOSPD1, PPA1, ABLIM1, LPAR3, GALNT18, F3, SEL1L3, EIF4G2, C1orf115, CDH3, DST, TGIF1, SOD2, ERVMER34-1, GSE1, GLUL, PIP4K2A, SOX4, SGPL1, GJA3, KRT19, SLC17A5,
MAPK1, SLC38A5, ATP8B1, UNC13A, PATJ, CDH1, ZDHHC6, MPP7, WWC1, SFR1, TEX2, ARHGAP29, MAGI1, PPL, CPOX, SRP68, JCAD, GSR, FOXO3, MAPK13, MAL2, COL12A1, DOP1B, ERMP1, CLMN,
F2RL1, SRSF6, PDE4B, LRRK1, AKAP12, CFAP263, LNX2, AFDN, SH3YL1, SAT1, FKBP4, USP46, MYO1D, CXCL16, PARD6B, ARL5A, GPAM, LRBA, HSPA4L, DSE, CTSV, LAPTM4B, TTC7B, LARP4B, MCC,
FRAS1, MAP7, MAGEB2, CERS6, ADNP2, PLPBP, AREG, SYTL3, CMTM4, NLRP2, HSPD1, SGMS2, PTPN6, PAM, MACROH2A2, ADGRG6, SH3RF1, ODC1, SPATS2, RP5-862P8.2, CRABP2, TCF25, TNFRSF10D, EZR, CDCP1,
AGO2, ZBTB20, CLU, GLIPR2, ZCCHC14, SERINC5, DSC2, GRSF1, PABIR2, OCLN, CHAF1B, RAB3D, DDHD1, DIP2C, CARMIL1, KCTD14, LRRC1, NDUFA10, MYC, TRIB1, DOCK9, PITPNC1, PUDP, HTR7, DSP,
PCBD1, GAN, E2F8, RNF141, MED13L, ANXA10, MFHAS1, PDP1, SNX9, PPIG, SORL1, PPP2R2C, ACSL5, ITPRID2, TCF7, CPE, MDN1, KDM1B, TULP4, MYO5B, FRMD5, MCMBP, TCF7L2, TBC1D30, ID2,
DNMBP, MTUS1, HUWE1, FKBP5, LAMC2, STK39, RAP2B, NEK9, SCD5, RPL9, AMPD3, NMU, POLR2D, SDR42E1, PRR14L, ZNF185, MKI67, GNAI1, GSTO2, TMEM98, NFIA, C2CD2, PLCG2, DCP2, VCAN,
MTMR4, SH3RF2, KSR2, MICB, RAB3B, SLC35F2, RFLNB, GORASP2, MYO5C, SETD7, ERRFI1, KITLG, CACUL1, TSPAN5, DYNLL2, SPATA13, DNAJA4, MAOB, WDFY1, AP1S3, CCDC3, AGPAT5, PDLIM5, B4GALT5, USP40,
DENND11, ALS2, PALLD, TMEM200A, INSR, CCDC88C, EIF4A3, ANXA3, CPT1A, DSG2, ASS1, RGS10, SETX, F11R, CENPV, RAB11FIP1, PAQR5, CTC1, RNF43, HSPA12A, GREB1L, EPCAM, DLG3, ABHD10, H1-0,
MSI2, MYO6, EP300, MLPH, EPAS1, MYO10, VTI1A, MDM4, ARHGEF10, CHST15, APLP2, SOX9, HOXA9, MALL, PRKACB, TRIM59, LRRC8B, CYB5B, MEST, HSP90AB1, GPX4, FABP5, CYFIP2, EREG, WNT16

Down-regulated or lower (250):
AC027612.6, ADD2, ADGRG1, AFAP1, AGMO, AKR1B1, AKT3, ALDH1L2, AMIGO2, AMOTL1, ANOS1, APOL6, ARHGDIB, ARHGEF2, ARL4C, ARSJ, AXL, BACE1, BACE2, BAGE2, BTBD3, BTG1, CALB2, CCDC9B, CCNA1,
CD59, CD96, CDH12, CDH13, CEMIP, CENPH, CEP164, CHIC1, CHST10, CLMP, CNR1, COL5A2, COL9A3, CRIM1, CRISPLD1, CSPG4, CT83, CTAG1A, CTAG1B, CTSC, CTSF, DDIT4, DDR2, DMRT2, DOCK2,
DOCK4, DPYSL3, DYNC2H1, DZIP1, EDEM1, EMP1, ENG, ERBB3, ESM1, ETS1, EXT1, F2R, FADS1, FKBP10, FLNB, FLRT3, FMNL3, FOXR2, FREM2, FRMD3, FRMD4A, FRMD6, FUZ, FYB1, FZD1,
GABRA3, GATA4, GFPT2, GLIS3, GNB4, GNE, GPNMB, GRAMD1B, HAPLN1, HEG1, HERC2P3, HOXC10, HOXC4, HOXD13, HOXD9, HPDL, IFI16, IGF2BP1, IGHVII-44-2, IL13RA2, IL24, IL7R, IRS2, ITGA1, JAM3,
KCNQ5, KHDRBS2, KIF3C, KIRREL1, KRABD3, KRT7, KRT80, KYNU, L1CAM, LAMA4, LAMB1, LAMC1, LIMCH1, LMO7, LOXL2, LOXL4, LRATD2, LRP1, LRRC4B, LY6K, MAGEA1, MAGEA10, MAGEA11, MAGEA12, MAGEA4,
MAGEC2, MAP1B, MAP9, MCAM, MDFIC, MEOX2, MITF, MLH1, MLLT11, MOCOS, MPRIP, MSH3, NBPF15, NDN, NEDD4L, NES, NETO1, NF1, NIBAN1, NIPAL3, NKX2-5, NLGN4X, NMNAT2, NNT, NPAS2,
NR3C1, NRP1, NRP2, PAGE2, PAGE5, PAX3, PCDH17, PCDHA6, PCDHB2, PCDHB5, PCDHB6, PCOLCE, PDE1C, PDE4D, PDLIM4, PHF14, PLAT, PLIN2, PLPP3, PMEPA1, PRAME, PREX1, PRICKLE1, PRSS23, PTGES,
PYGB, RAB34, RASSF8, RCAN1, RGPD2, RP11-347H15.5, RP11-382A20.3, S100A16, S100A4, SAGE1, SERPINE2, SETBP1, SFMBT2, SGK1, SH2B3, SH3PXD2A, SLAIN1, SLC20A1, SLC26A2, SLC43A3, SLC6A15, SNTB1, SORBS2, SOX10, SOX5,
SPANXA1, SPANXA2, SPANXB1, SPESP1, SPOCK1, SPRY2, SRPX, ST3GAL4, STARD13, STAT5B, STK32B, STOM, SULF2, TAGLN2, TARBP1, TARS2, TENM3, TFAP2C, TGFA, TGM2, THBS1, TIMP3, TLE4, TLR4, TMEM154,
TMEM43, TMX4, TNS2, TNS3, TPM1, TRHDE, TRIM44, TRMT6, TRPV2, TUSC1, UBBP4, VCX3A, VIM, WDR17, WT1, WWTR1, XAGE1A, XAGE1B, ZBTB18, ZCCHC24, ZIK1, ZMYND8, ZNF256, ZNF300, ZNF772
